Set: CXCR2 knockdown 96h HEPG2
Species: Homo sapiens
Database: Enrichr library L1000 Kinase and GPCR Perturbations
Set type: genes differentially expressed after knockdown, knockout, mutation or overexpression of the named gene
Resource: https://clue.io/

Up-regulated or higher (300):
LINC01963 ZNF768 CFAP46 ESRRB TDRD12 CPQ GRIK1 CROCC CEP57 TUBGCP2 EPB41 YIPF2 HCG4B EIF4G3 DUX4L8 CDH13 AAMP NOD1 MAGEA4 HSPB3 HNF4A SLC66A3 CTAG2 MAGI2 ADAMTS13
STATH JTB IL9R USP21 GPT AKT2 MAPK8 RANBP3 GPR63 DENND6B NOVA2 SND1-IT1 GNG10 SLC52A1 LOC400084 ZFAND6 CYP4F8 HCRTR2 IFNGR1 HRH2 CBX5 CERS4 GPR137 PLCB2 CDKL1
IMP4 GNAT2 WRNIP1 NPVF FGF22 DOP1B NRIP2 BBS9 TAPT1 ASMT PRDM9 KIF25 TEX28 SMC3 SLC35E1 ABHD8 TPD52L1 MTMR8 LPCAT3 MAP2K5 THOC6 KCNA10 SYNC GTF3C4 REG3A
POLQ COL19A1 EPHA5 TCF20 RAB4B CCZ1 TEX13A ACOT11 SPR TMEM238L SYCP1 MARCHF2 TAF6L ESPN ACSM1 SSBP2 QRICH1 CRYBG2 KIF17 ZBTB22 ZNF257 IBA57 MAPK8IP3 OR10H1 ETFDH
OAZ3 RFPL3 ATP6V1G2 GNL1 ACKR5 OCLM GPR45 IFNA7 SAMD14 MAGEL2 IMPG2 PDE6B ANP32CP ADCYAP1R1 SYT12 RORC LOC100505870 ACSL6 MOAP1 TUBA8 OPLAH HLA-DRA GPR75 PLCH1 ZNF219
DCAF4 EPB41L5 CACNB2 KLHL1 CIITA XPNPEP3 ALOX5 FLJ20712 SCN5A ZNF318 CCZ1B RPH3A GPR50 SCN2A PRKAB2 DES PDE4DIP ZNF302 ZSCAN18 LINC01711 MGAT3 TGM4 FAIM EMX1 ERI2
ZMYM1 RBM17 ZNF345 CHRND ZNF460 SCN8A DOCK3 PSD3 TIAM2 NOS1 FAM153A ECI1 CYP39A1 SYN3 ZNF221 ACSBG2 TONSL ITGAX PBXIP1 ZNF205 TACR1 ODR4 MB PITPNM3 SNX29
JAK3 MAP9 CYSLTR2 ZMAT4 TRAPPC9 RNF185 TBX1 TRIM15 LOC100131825 HYDIN SMPX NPIPB3 EIF3H MC5R FABP6 CRTC3 KCNK13 FOXN3-AS2 PHKG2 ALDH7A1 PFKFB2 UQCR10 CD33 KIF13A PSG11
INHA ADRB3 KIAA1654 CEP41 GSTM1 TRAPPC6A OPRL1 NAXD RASGRF1 OR1G1 VN1R1 PSKH1 PRMT8 ANKRD34C NMBR HS2ST1 PLA2G4A DNAH3 SPN MRPL16 GPATCH4 SPAG8 CDK19 DNM3 RRP1
MCM3AP GJB5 POU4F3 GABRA1 SLC16A8 GNB1L SIRT5 FGD1 P2RX2 CASK MRPL2 DNAJB6 SLC25A17 OR51E2 ITGAM NPAP1 RGS3 FAM234B OR3A1 RNASE1 CROCCP3 NUP133 NOTCH4 HR44 OR7C1
TBXT ST20 PTTG3P PPP1R12B ZC2HC1A RNF208 PDE12 COG7 PRRC2B YES1 PRLR CPA2 MCF2 NKX3-2 LEFTY2 ASGR1 MIR622 LIPA CHPF BRD7P3 ATP10B UQCRC2 GSN-AS1 GALNT3 FAM182B
ORC1 DNAH9 HOXA3 NCR1 PNRC1 RAB40C ONECUT1 GLP1R FAM215A JPH3 TCEAL2 CHAC1 SCAND2P KCNQ1 KRI1 ATG16L1 CA11 EFCAB14 LSM14B MT3 TBX10 TTK ZNF277 SPTB CCKBR

Down-regulated or lower (300):
AACS, ABI1, ACE, ACE2, ACTR6, ACYP2, ADAM9, AFAP1, AFF1, AFF4, AGAP1, AGL, AKAP17A, ALDH3B1, ALLC, ANKLE2, ANKZF1, AP3S2, AP5S1, APH1B, ARFRP1, ARHGEF10, ARK2N, ASPA, ASTE1,
ATP6V0E2, ATXN7L1, AURKAIP1, B3GAT3, BACE2, BAZ1A, BCHE, BRAP, BZW1, C14orf93, CAD, CASKIN2, CCDC88C, CCT4, CCT5, CEMIP2, CENPA, CEP170, CHCHD2, CHMP7, CHRNA6, CHST15, CLCN6, CLIC1, CLK4,
COASY, COIL, COX10, COX17, CPLANE1, CRK, CSK, CTSC, CYP2F1, CYP4F12, CYP4F2, CYTIP, DDB2, DDX42, DHX16, DHX34, DLG1, DPYSL2, DR1, DUSP12, ECE1, EFHD2, EGR1, ELL, EMC7,
EML3, ENTPD2, EPHA2, EPHB2, ERCC1, ERP29, EVA1B, FAAP100, FAM174C, FBXO41, FHL2, FMO1, FOXJ3, FOXN2, FZR1, GGT5, GIPC1, GIPC2, GNPTAB, GOLGA7, GPR35, GPR39, GPX1, GPX4, GRAMD4,
GREB1L, GSS, HADHB, HARS2, HDAC3, HERC2P3, HMGCR, HSPA8, IER3, IGLV1-40, ING1, INTS15, IP6K2, ITCH, ITGA2, ITGB1BP1, JADE2, KAT7, KCNK15, KDSR, KLC1, KMT5A, KRT18, KRT8P12, L1TD1,
LAMB1, LEPROTL1, LMTK2, LPIN1, LSM1, MAB21L4, MAP2K6, MAP4K4, MAP7D1, MAPK1IP1L, MEAF6, MED31, MEGF9, MEX3C, MEX3D, MLXIP, MNMIP1, MPC2, MPZL1, MT1H, MTERF4, MTF1, MTIF2, MTMR12, MTMR2,
MUS81, MVP, MYD88, MYO7A, NADK, NDUFB11, NF2, NIPA2, NKX2-8, NPC2, NPTX2, NXPE3, OLIG2, OR10C1, PACS2, PADI1, PAFAH1B2, PANK2, PARP1, PAX9, PCBP4, PFKL, PHKA1, PHOX2A, PLD1,
PLEKHO2, POLR3F, POM121L9P, POMT2, PPIF, PPM1G, PPP1R13L, PRAF2, PRKD2, PRMT5, PRPF3, PSMA7, PTCH1, PTPN14, PTPN21, R3HCC1, RAB29, RABGGTA, RANBP6, RASA1, RBM25, RBM7, RBMS2, RCAN3, RCHY1,
RCN2, RCOR1, RDH14, RERE, RHOF, RNF32, RNF44, RPN1, RPS14P3, RRS1, RYBP, SCAP, SDF2, SDF4, SERPINA1, SETD2, SGTA, SH2D2A, SH3BP1, SHMT1, SIGLEC1, SIRT4, SLC13A1, SLC25A15, SLC25A44,
SLC35F2, SLC35F6, SLC38A1, SLC38A12, SLC38A2, SLC6A6, SLC9D1, SLTM, SMG5, SMG7, SMNDC1, SNAPC3, SNX6, SOX15, SOX18, SPHK2, SPON2, SRPX, STAT2, STK17A, STMN1, STX7, SYMPK, SYNJ2, SYT11,
TCF12, TGFBI, TICAM1, TLE3, TMEM115, TMEM50A, TMEM94, TNC, TNFRSF10B, TNFRSF10C, TRAF4, TRAPPC12, TRIM33, TRIM9, TSG101, TSPAN3, TSPAN5, TTI2, TUBA1A, TUBG2, TUFM, UBA1, UBAP1, UBOX5, UGT2B28,
UIMC1, ULBP2, UQCRC1, UQCRH, URM1, VAMP5, VPS11, VPS51, WAPL, WBP4, WDCP, ZCCHC24, ZDHHC24, ZDHHC6, ZMYND8, ZNF142, ZNF202, ZNF211, ZNF222, ZNF263, ZNF274, ZNF3, ZNF544, ZPR1, ZXDB
